capsaicin-4612
Homo sapiens, Harmonizome dataset CMAP Signatures of Differentially Expressed Genes for Small Molecules

Set type: small molecule perturbation
Association: gene-small molecule associations by differential expression of gene following small molecule perturbation
Measurement: gene expression by microarray

Increased expression (99):
AGMAT NOS1 SENP3 APBB1IP AFDN VPS53 NF1 RPL7 PDLIM3 CDSN LCOR PRKAR1B PSG3 HLA-DOA EPHA7 TSHR FZD10 SCAMP1 DRP2 WIPF1 ZNF467 PART1 JAG1 GRIA3 CCL20
CCDC177 SPICE1 DGKE CEACAM7 SNCG TAOK2 UBASH3A MATN3 MYOZ2 RPH3AL VCX2 RPL23AP32 ABI2 SAPCD1 FLJ11292 DNAAF8 MTMR8 GREB1L ANO2 CD58 VPS37A HFE GPR20 GPR157 ACHE
C4BPA P2RX1 BLK CFAP410 TRAC AGAP2 KCNJ5 NCLN VPS13A LOC1720 ANGPTL4 CACNA1G ZNF423 ITGB1 MTHFR DMWD TRPM3 KCNJ4 GPR21 ST8SIA5 VPREB1 CLSTN2 AHSP CDC14B PDE6A
BRINP2 SEMA7A CLMN MMP16 SLCO1C1 FAM163A MUC4 IFNA17 PDE4C EDN3 CYP17A1 WSB1 DSC1 PSMB1 ANKRD1 ZIC3 C2CD2L SMAD1 SV2B PRB1 TCF12 CST4 CSF2RA IZUMO4

Decreased expression (99):
- AAAS (aladin WD repeat nucleoporin)
- ABHD17B (abhydrolase domain containing 17B, depalmitoylase)
- ADAM15 (ADAM metallopeptidase domain 15)
- ADGRB2 (adhesion G protein-coupled receptor B2)
- ANKFY1 (ankyrin repeat and FYVE domain containing 1)
- APOLD1 (apolipoprotein L domain containing 1)
- ARHGEF26 (Rho guanine nucleotide exchange factor 26)
- ASH1L (ASH1 like histone lysine methyltransferase)
- B3GNT2 (UDP-GlcNAc:betaGal beta-1,3-N-acetylglucosaminyltransferase 2)
- BIRC3 (baculoviral IAP repeat containing 3)
- BMP15 (bone morphogenetic protein 15)
- C1GALT1C1 (C1GALT1 specific chaperone 1)
- CATSPERZ (catsper channel auxiliary subunit zeta)
- CCZ1B (CCZ1B vacuolar protein trafficking and biogenesis associated)
- CHD8 (chromodomain helicase DNA binding protein 8)
- CHKB (choline kinase beta)
- CISH (cytokine inducible SH2 containing protein)
- CLIC3 (CLIC family member 3)
- DCLRE1A (DNA cross-link repair 1A)
- DENND2B (DENN domain containing 2B)
- DHX35 (DEAH-box helicase 35)
- DPM2 (dolichyl-phosphate mannosyltransferase subunit 2, regulatory)
- DTX2 (deltex E3 ubiquitin ligase 2)
- EGF (epidermal growth factor)
- EMP3 (epithelial membrane protein 3 (MAM blood group))
- EPHX2 (epoxide hydrolase 2)
- ERAP2 (endoplasmic reticulum aminopeptidase 2)
- ETNK2 (ethanolamine kinase 2)
- FAT4 (FAT atypical cadherin 4)
- FLJ21369
- FOXC1 (forkhead box C1)
- GALNT12 (polypeptide N-acetylgalactosaminyltransferase 12)
- GCNT2 (glucosaminyl (N-acetyl) transferase 2 (I blood group))
- GLS2 (glutaminase 2)
- GPR176 (G protein-coupled receptor 176)
- GPR3 (G protein-coupled receptor 3)
- GTF2I (general transcription factor IIi)
- H3C3 (H3 clustered histone 3)
- HDAC7 (histone deacetylase 7)
- HELZ (helicase with zinc finger)
- HP1BP3 (heterochromatin protein 1 binding protein 3)
- IFIT2 (interferon induced protein with tetratricopeptide repeats 2)
- IFNAR1 (interferon alpha and beta receptor subunit 1)
- IL7 (interleukin 7)
- IPPK (inositol-pentakisphosphate 2-kinase)
- KCTD20 (potassium channel tetramerization domain containing 20)
- KIFAP3 (kinesin associated protein 3)
- KLF13 (KLF transcription factor 13)
- KLF7 (KLF transcription factor 7)
- KRT8P12 (keratin 8 pseudogene 12)
- LRRK1 (leucine rich repeat kinase 1)
- MAP9 (microtubule associated protein 9)
- MATCAP2 (microtubule associated tyrosine carboxypeptidase 2)
- MED18 (mediator complex subunit 18)
- MFGE8 (milk fat globule EGF and factor V/VIII domain containing)
- MXD3 (MAX dimerization protein 3)
- MYLIP (myosin regulatory light chain interacting protein)
- NAG18
- NDP (norrin cystine knot growth factor NDP)
- NDUFAF7 (NADH:ubiquinone oxidoreductase complex assembly factor 7)
- NOP2 (NOP2 nucleolar protein)
- NPM3 (nucleophosmin/nucleoplasmin 3)
- NUPR1 (nuclear protein 1, transcriptional regulator)
- OLFML3 (olfactomedin like 3)
- OSMR (oncostatin M receptor)
- PACSIN3 (protein kinase C and casein kinase substrate in neurons 3)
- PAIP2B (poly(A) binding protein interacting protein 2B)
- PDE8B (phosphodiesterase 8B)
- PIGL (phosphatidylinositol glycan anchor biosynthesis class L)
- PLCD1 (phospholipase C delta 1)
- POLL (DNA polymerase lambda)
- PUS1 (pseudouridine synthase 1)
- RGS17 (regulator of G protein signaling 17)
- RNF146 (ring finger protein 146)
- RNF25 (ring finger protein 25)
- RUSC2 (RUN and SH3 domain containing 2)
- SAYSD1 (SAYSVFN motif domain containing 1)
- SEC14L2 (SEC14 like lipid binding 2)
- SH3BGR (SH3 domain binding glutamate rich protein)
- SLC12A6 (solute carrier family 12 member 6)
- SLC35H1 (solute carrier family 35 member H1)
- SPAG7 (sperm associated antigen 7)
- STAC (SH3 and cysteine rich domain)
- STK16 (serine/threonine kinase 16)
- SYNPO (synaptopodin)
- TAF15 (TATA-box binding protein associated factor 15)
- TCTN1 (tectonic family member 1)
- TEP1 (telomerase associated protein 1)
- TGFBI (transforming growth factor beta induced)
- TINAGL1 (tubulointerstitial nephritis antigen like 1)
- TMEM121 (transmembrane protein 121)
- TMEM156 (transmembrane protein 156)
- TNFRSF12A (TNF receptor superfamily member 12A)
- TRMT9B (tRNA methyltransferase 9B (putative))
- TRPM2 (transient receptor potential cation channel subfamily M member 2)
- TTLL1 (TTL family tubulin polyglutamylase complex subunit L1)
- ZFHX3 (zinc finger homeobox 3)
- ZNF227 (zinc finger protein 227)
- ZNF37BP (zinc finger protein 37B, pseudogene)
